Organism: Homo sapiens
Source: Harmonizome dataset Tahoe Therapeutics Tahoe 100M Perturbation Atlas
Set type: drug perturbation
Association: gene-drug perturbation associations by differential expression of gene following drug perturbation
Measurement: gene expression by RNA-seq

Increased expression (100):
LMO7, LCN2, B2M, SPTBN1, LOC102724023, SMAD3, EXT1, TSC22D1, AREG, SYNE2, DNAJC15, MACC1, HSP90AA1, AKAP13, SIPA1L2, GCLC, ASPH, IFI6, RUNX1, EPSTI1, ATP11A, MAN1A1, SRRM2, RPS6, NFE2L2,
FTL, FAT1, HNRNPA2B1, EFNB2, ITGA2, ZNF292, PRRC2C, EIF4G2, PTBP3, IFI27, LRCH1, MGAT5, TNFRSF21, TIPARP, SOX9, MYO1E, ETV6, TMC5, ZFP36L1, SLC2A1, KLF5, C6orf132, SLC12A2, NPM1, DSTN,
LIMA1, DST, RPL7L1, B4GALT5, CTSB, DIAPH1, SEPTIN9, GULP1, RPS3, FNIP2, HCN1, IFNGR1, CATSPERB, PABPC1, NFAT5, HNRNPU, CXCL8, KYNU, RPS8, DUSP16, TMEM123, LUC7L3, SFTPA2, ALCAM, YAP1,
PTMA, DDX5, VMP1, MAP4K4, MLPH, HIVEP2, AFF1, MYH9, ERC2, ITGA6, ADAM10, MYO5B, TOX3, KTN1, PPP1R15A, RPL19, PRAG1, HKDC1, ANKRD12, STK24, MSI2, RBM47, XDH, TRIM2, DPP4

Decreased expression (100):
TPT1, BTBD9, MBNL2, EZR, MUC20, NPSR1, HSPA5, GFPT1, SQSTM1, P4HB, PLSCR1, LYZ, HSP90B1, TXNIP, MON2, TNS4, ZMYM2, DDX60, ARF1, SEC31A, RSAD2, N4BP2L2, HM13, ERO1A, COG6,
ANKRD10, MBD5, CALU, PHF3, NDRG1, EGLN3, IRF1, TM4SF19, MCL1, PARP14, LLGL2, APOL6, PIK3C2A, INTS6, CEACAM5, KDM3A, AGAP1, NT5C2, SNTB1, POLR2A, FOS, FNDC3A, TSHZ2, LRRC8A, PATJ,
STX5, BLZF1, CBFA2T2, PCK1, GOSR1, ITPKC, ATP2C2, COPB2, LDLR, COPA, EGR1, SEC24D, GOLPH3L, UGDH, STAT1, STAU1, PIBF1, ACTN4, DIAPH3, CEP95, SCFD1, COPB1, GMDS, RALY, PRELID2,
ANXA2, HDLBP, MINDY2, GRIN2B, TFRC, S100A10, SEC24A, DDIT3, XRN1, ZKSCAN1, LNX2, SDCBP2, ENSA, TNFRSF10B, ATXN1, P4HA1, GOLGA3, SLC33A1, ZNF432, IGF1R, SLC31A1, MCTP1, PTEN, CDK19, PAN3

Gene set: AZD-7648_COLO 205
AZD-7648 perturbation in COLO 205 cell line (Tahoe Therapeutics)
